Ropivacaine (hydrochloride monohydrate)_SNU-1
Homo sapiens, Harmonizome dataset Tahoe Therapeutics Tahoe 100M Perturbation Atlas

Ropivacaine (hydrochloride monohydrate) perturbation in SNU-1 cell line (Tahoe Therapeutics)

Set type: drug perturbation
Association: gene-drug perturbation associations by differential expression of gene following drug perturbation
Measurement: gene expression by RNA-seq

Increased expression (100):
UBC PDE4D DSCAM RPS27A HSPA5 EEF2 EGFR HDAC9 ZEB1 NPM1 ZFAND3 VCL ADAM10 FOXP1 EIF4A2 CRIM1 KDM3A HSP90AB1 TGFBR3 NFE2L2 SFPQ LDHA SAMD4A BMP2K WAC
PUM2 TPT1 DYRK1A PDGFC AKAP12 NPAS2 SET CTNNA1 CLIP1 CUL3 SLC7A11 HDLBP CSNK1A1 XPO6 KIF5B CNOT6L AMOTL2 IQGAP1 ZC3H11A FER1L6 SSBP2 RBM39 PARP14 NCKAP1 SQSTM1
ENOX1 STRN3 HNRNPC MACF1 NCOA3 ANKRD17 TNRC6B ASXL1 PDZD8 OGA SMG7 EXT1 EIF2S2 TSC22D1 RHEB MEF2A ARL6IP1 BRWD1 MARS1 EML4 LOXL3 WSB1 MKLN1 YAP1 XPOT
VMP1 USP9X PRKDC MED13L MICAL2 CD55 DDX3X ANKRD11 ANXA1 HNRNPH3 PRG2 RIGI NAMPT ROCK2 COPA SCAF8 RSL1D1 MCL1 PDCD6IP BRAF ENO1 VPS13B FNIP1 TOP2B DNAJC5

Decreased expression (100):
RPS6, GAPDH, RPS19, PKM, RPL35A, CITED2, HSP90AA1, RPLP1, MINDY2, PFN1, S100A9, RPS23, RBMS3, SOX6, HSPD1, RPLP0, GBE1, S100A6, RPL12, S100A10, ERO1A, RPS27, RPL28, POTEF, RPL34,
RPL19, RPL11, MT2A, B2M, RPS8, SHC1, RPL3, HSP90B1, IFITM3, RBPJ, CCND1, B3GALT1, CPED1, SDK1, CAMK1D, RPL21, S100A4, NFIA, RPS21, PHIP, RPS13, EZR, WNK1, SBF2, HJURP,
RPL17-C18orf32, RPL5, RPL36, SERPINB1, RPL27A, RPS14, GPHN, CHD1L, UBA6, RPL31, DSTN, FHIT, NUP58, PHLDA1, BMP10, GLI2, ZNF438, PNISR, SPATS2L, RAD18, PRKAG2, BNIP3, RPS11, PRDX2, HMGA1,
RUNX1, TBC1D22A, SMC3, CENPF, ATP5F1E, SERF2, PABPC1, EEF1G, PLCE1, CACNB4, RPS17, GALNT10, TXNRD1, WASF2, HELZ, RNF11, HSPB1, GCNT1, KRR1, SREK1, GSE1, PPM1L, KIF13A, RSF1, ATP1B3
